Organism: Homo sapiens
Source: Enrichr library Sciplex Drug Perturbation Signatures 2025
Set type: genes differentially expressed after treatment with a drug or compound
Resource: https://jaspar.elixir.no/

Up-regulated or higher (499):
RPL7, PAPPA, TLN1, DGKG, SEMA4B, AHNAK2, PDE4B, FAM13A, RHBDD3, FUS, MINK1, CCND1, ATP6V0D1, CLU, PERP, PTPRM, PLSCR1, MDM2, FBN2, UXS1, HOOK3, ANXA2, YPEL2, TRAM1, CTPS1,
LCLAT1, NBAS, CCDC137, POMGNT1, TOB1, MAP7, AP2A2, RERE, FADS2, LMNA, ABHD3, CLIP1, PRRC2C, RNGTT, MIB1, AKAP13, PTMS, NF1, HUWE1, DLGAP4, PUM1, UBA6, ALDH3B1, PARD3, SLC44A1,
CA12, IGF2R, PDSS2, MSI2, ZNF500, ANAPC16, TIGAR, RABGAP1L, ACER2, PTPRJ, LGALS3BP, UGGT2, FBXW11, SMAD3, IGF1R, SIRT2, PKM, BPTF, ATXN7L1, PDE4D, CUL4B, RIPK1, IKBIP, MVB12B, CASD1,
PTTG1IP, XRN2, TAF12, TMEM164, UBASH3B, SOX4, RC3H1, PTEN, PDZD8, DST, SPNS1, ATP2A2, POLR2L, LPIN1, NSD1, CYP4F3, OSGIN2, MEGF9, ARHGAP18, TNKS, NCOA2, CYFIP2, SNTB2, ZNF292, PPIB,
TMCC1, PCDH9, RUVBL1, RECK, ASTN2, SGCD, PIGL, MYO1B, CASTOR2, WAPL, TM2D3, ATP2B1, PHF21A, NEMF, RAB3GAP2, PREPL, VPS26C, ASCC3, FAM174B, TTC7A, GLIS3, UBLCP1, EEF1A1, JAK1, SLC7A11,
RXYLT1, ATXN10, TMSB10, TRIM16, RPS29, SLF2, CDH2, SKAP2, LACTB2, BBX, NSD3, TNS3, PRKX, PEPD, CTSD, ARB2A, ATG7, BCL11B, GAPDH, SYNE1, ENO1, MRTFA, TPCN1, UBL4A, PHTF2,
PARP6, COL4A5, SERPINE1, AKR1B10, NRCAM, FBXL20, SIK3, GCNT2, DHRS3, LINGO2, PNKP, LMAN2, ANKRD26, DNTTIP2, MUC5AC, PLAAT3, SSH2, SSR2, RNF38, KRCC1, SVIL, KPNA3, CNKSR2, SPPL3, AIFM1,
HEATR5B, ABL2, CEP170, ORAI2, NDUFS5, S100A10, GOLGB1, RIN2, SLC22A3, ZC3HAV1, DCBLD2, CXXC1, ANKRD46, GALNT1, HNRNPK, MUSK, HERC4, LARP4B, RPL13A, LITAF, TNFAIP8, FASN, RBM47, ASAP1, FLNA,
NDUFAF5, ANKS1B, MAPKAP1, KRT18, RFX3, PSMA7, MRPL13, IMMP2L, GNPDA1, LSG1, ESF1, ATF6, SENP6, ROBO1, THAP12, USP7, RTN3, PPM1H, IGFBP4, MAP1B, RFX7, SLX4IP, NEK6, UBC, ABTB3,
CCDC92, SYT1, PDCD6IP, IRF2BP2, CFH, MNAT1, VMP1, WWTR1, ZSWIM6, RRM2B, TIMMDC1, BSG, PDS5A, PDCD6, SNF8, C5, PPM1B, OSMR, ANKS1A, ZNF573, IGSF11, ARPC1B, CAVIN1, SIGMAR1, ITPKC,
KIAA0319, MMAB, UBN2, METTL8, SLC44A5, CKAP5, HEXA, MBD5, LY6E, MLLT3, EXOC6B, NDUFB1, SEC31A, BMPR2, FAM114A1, GPATCH2, ASPH, TKT, PLXNB2, STAM2, ACTA2, S100A6, RHOQ, MEIS2, LANCL1,
PALLD, SEMA3C, TM7SF3, CSNK1D, NRG1, STAU2, FAT1, PACSIN2, ATP1B1, RNF19A, ACACA, SCGB1D1, TXNRD1, UBA52, KDM3B, GBE1, ARF1, AKR1C2, OSBPL8, CNTNAP3, EIF2S3, PLS3, BRK1, CAMK2G, SUCLG2,
MAML2, DSTYK, DCAF5, SEPTIN9, SUMF2, PPP6R2, CDC42BPB, CCNJL, SPTBN1, OSBPL9, CD81, UBE2H, ALDH1A1, CALR, SCFD2, RRAS2, KCTD1, UBR4, ALCAM, RANBP9, KRT7, EEF2, LRSAM1, VPS13C, CD59,
VCP, AP2A1, HDGF, XRCC5, ACOX1, PAFAH1B1, PLOD2, ECH1, PSMA5, UGDH, APLP2, EIF2AK1, GTF2H1, ALYREF, FGFR1, MPG, CARMIL1, MAGT1, ADSS2, CHD9, GDE1, CCNG1, KMT2C, MICU1, DSCAML1,
PFKFB3, TRIO, WASHC5, TCF12, SH3D19, CLN6, HNRNPH3, LGMN, TBC1D5, NBEAL1, ADAMTS10, PLD5, ADAM9, LASP1, PPP2CB, FBXO22, KTN1, COL4A6, MACF1, ITPA, SETX, COPA, GCLC, CHSY1, ARSD,
KHDRBS1, AGO2, VGLL3, POLH, CASK, ARL15, ACSL4, CAPN2, EGLN1, ABCC2, SPPL2B, FBXO11, MGST1, CNTN1, CSNK1G1, PCLO, HDAC8, RAB10, NR3C1, DDB2, PRR12, RORA, MLKL, KIRREL3, MED14,
ERO1A, CDPF1, IRF2BPL, SPATS2L, SMG9, APBA2, LSAMP, CNOT4, AGO4, PELP1, NFAT5, PSMB2, RPL15, BCL2L1, CYB5B, CCDC25, ILF3, ZNF37A, RGS20, PDK4, DFFA, SLC39A14, ACTN4, TPRG1, COQ8B,
NUMB, SORT1, TRIP12, SNX29, ANKRD44, AFF1, ABCC4, SMYD3, MTCL2, EIF4G1, FBL, KRT8, TTC5, PA2G4, AKIRIN1, HIVEP3, RALGAPA2, DSTN, RPL32, LRMDA, PCDHB16, CLIC1, CSGALNACT1, ALDH3A1, CLTC,
POTEF, MYOF, RSRP1, ARHGAP12, MAP2K5, NCOA3, SLCO3A1, SLIT3, BABAM2, AKR1C3, SLC25A12, DIAPH2, GATAD2B, SCD, PLPP1, CYP1B1, PAFAH1B2, ANXA4, STAU1, CD63, ERRFI1, RPL6, MORC4, EPS8, PDE3A,
SRGAP1, ITM2B, MAST4, EGFR, BAX, ABCC6, CDH4, MCM9, ELF3, TMEM131, TRIM24, ESRRA, MARCKS, ST3GAL5, FKBP3, SRP72, FRAS1, KIAA0232, PTK2, LOC112694756, CHML, TMEM68, CYRIB, GRB2

Down-regulated or lower (500):
RAB33B, CPSF3, LSM14A, LUC7L3, SLC12A2, PIAS1, WDR33, CADM1, ZMIZ1, ABCB7, HNRNPU, DNAH14, RPS23, CEACAM6, GTF2F1, GABPB1, HGSNAT, TPX2, SLC71A2, LARP1B, THSD7A, LRIF1, ANXA7, ZFP64, KIF1B,
NAA15, NDUFS1, KIF5B, PPM1G, TBC1D8, NLK, PACS1, EZR, PIBF1, PTPN3, EHBP1, SLMAP, SRSF4, MAGI3, HACD3, CHCHD3, EML4, RAPH1, TUBB4B, DTNB, BIRC6, HJURP, CADM2, FAM107B, BMPR1A,
PTGES3, NCOR1, KLHL29, UBE2G1, NQO1, SAMD8, UBTF, ERBB3, EIF4G3, ROCK2, SFTPA2, NR2F6, PABPC1, GOT2, GULP1, ARHGAP11B, HNRNPF, UBE2K, FNDC3A, SHCBP1, VPS13A, NUP153, ARHGAP35, ECT2, RBM39,
FBXO21, ATAD2, SPG11, CRIM1, RRBP1, RPS3, ARHGAP26, IPO7, PTGR1, ZFAND3, RPL23A, CARS2, RRM1, LAPTM4A, WDR26, RUSC2, CACNA2D1, CUX1, PRKCSH, SCAF11, TRIOBP, CENPK, KCNK1, PPP5C, KPNB1,
RAD51B, BRCA1, STIL, KANK1, SMAD2, FGG, CLASP2, EZH2, DUSP4, LRP5, INPP4B, WDHD1, MYO19, MKI67, USP3, TET3, PNPT1, HNRNPLL, SEC24B, EPHX1, SP3, CYP24A1, ERC2, SMARCC1, EEF1D,
FOXP1, ADCY9, SESTD1, WWOX, NRDC, VRK2, WDR44, APBB2, KIF14, DIS3L2, THSD4, ANXA1, RPL27A, JMJD1C, PCMTD1, METAP2, INTS7, HIF1A, PRPF4, AVPI1, USP25, FHIT, H2AZ2, TBXAS1, SLC7A5,
MICU2, PCSK5, MCU, FN1, NEDD4, FBXO17, AGR2, FAF1, NOL9, HMGXB4, SLC35F3, DARS1, WRN, B4GALT1, RPN1, TPM4, DHTKD1, DYNC1H1, BCAS3, FMNL2, MCM4, RAD18, GTF2IRD1, COQ8A, CTCF,
NIPSNAP2, AKAP12, METTL16, STAG2, ZNRF3, ST6GAL2, HDLBP, CANX, ZFAND6, GPATCH8, ABCC3, AGMO, PPP6R3, TIAL1, PPARG, SHANK2, RBFOX3, SFXN5, TTC19, ARHGEF28, TCERG1, TAF15, SMARCC2, IGF2BP3, MCM8,
SRPK1, NMT1, PPRC1, TMEM248, MTUS1, NSMCE2, ENAH, RDH11, CCNT1, RBL1, CHD4, CRADD, TEAD1, OSBPL3, PHGDH, MSRA, GABRB3, ADCY8, HIP1, ARIH1, CLIP2, CHD1L, SMC4, TRAPPC9, RPLP2,
PPP1R9A, LARGE1, RABL6, PPCDC, RPS15, TBC1D22A, OPA3, PTPRF, NPAS2, EVA1C, RIN3, NOL10, NCOA7, HECTD1, IDH1, LMBR1, PCNT, CMSS1, ILRUN, PITPNC1, PBX1, SOS2, HECTD4, ATAD5, NRF1,
PSEN1, PTCD3, DIAPH3, KIF18B, PRR11, CSNK2A2, KNTC1, AP2B1, METTL2B, VEZT, RBFOX2, MPP3, TNFRSF1A, CCAR1, NUP107, SLC25A3, MORF4L1, ANKFY1, ALDH2, NR2F2, CKS2, PLCB1, EGR1, MISP, PTPRK,
CCDC138, TOM1L1, ZCCHC7, CNTNAP3B, SMOC1, AKR1C1, NR2C1, FANCI, NUFIP2, PHF20, UBE2E2, PHAX, XPO1, PLAUR, MED13L, NECTIN2, CCT3, PRKAA1, SYNCRIP, GOLGA4, POM121C, ZCCHC8, TUBA1C, NAP1L1, SEL1L3,
NOSTRIN, PDE8A, NR1D2, PRTG, RAB3GAP1, LARP1, COX5B, RREB1, KIF3C, SPATS2, HM13, POLK, TGOLN2, DNM1, OFD1, STIP1, TUBA1B, USP53, ABHD12, GPD2, RPS5, FRMD3, MORF4L2, P4HB, SCAPER,
ABI2, GEMIN5, MUC5B, GPCPD1, KLF5, EIF5B, USP22, SF3B1, SH2D4A, NCAPG2, PPIG, KYNU, AARS1, RPLP0, CLCN3, R3HDM1, RPAP2, RPS24, ITGB1, XPOT, NGLY1, KIDINS220, XIAP, EIF2S2, TTC28,
ATP9A, FBXL17, DIDO1, CCDC57, ZSWIM5, LRIG1, TCF7L2, RAP1B, METTL15, LGR4, PRKCE, PARD3B, BRD3, MFF, GLS2, FILIP1, ETF1, ANKIB1, HNRNPD, RPL18, ALDH3A2, NSD2, USP36, KNOP1, RNF43,
KLHL5, ANLN, GALNT10, CENPF, SCAI, IARS1, TM4SF1, SLA2, WASHC4, SEC63, SGO2, PDLIM5, NDUFA1, NOVA1, LRP6, PRKCA, THRB, TTC39B, LRP8, SLC7A7, HERC2, RAB1A, CDC27, YES1, VKORC1L1,
ADGRA3, POM121, RNF138, PMM2, VTI1A, SLC9A2, VCL, KHDC4, UBXN4, EMP2, PMEPA1, MYADM, MAP3K21, DGKD, PLEKHA6, KPNA4, TBL1X, PHLPP2, MYCBP2, ITSN2, DDX56, TESC, N4BP2L2, NCOA1, SLC36A4,
ASPM, CARS1, ENOSF1, SAMD4B, OLA1, TENT2, CACNA1D, GEN1, SAE1, DDI2, SEC23A, NUMBL, UBE3C, TFPI, KPNA6, TAF3, DNAJB14, COMMD1, ECPAS, FTO, SLC25A2, FGB, PTPN12, SYNGR2, DHX57,
ITSN1, PPP1R12A, CYP2S1, TMEM65, SLC38A1, PROC, COA1, OPHN1, AKT3, SQSTM1, SLC1A5, CAPNS1, UBA2, RTN4, PTPN11, DNAJC1, DNAAF9, SUFU, SIPA1L1, CLASP1, OSBPL10, INF2, RPL23, FOXK1, AMBRA1,
RASAL2, AHCYL1, ZSWIM7, KIAA1958, PSD3, NFIA, MAP4K4, RNF145, ARF4, MAVS, AGAP1, NFIB, MARCHF7, PTPRG, THRAP3, BLVRB, ASAP2, BZW2, EEF1B2, PCM1, RBMX, SYNE2, UQCRH, SERBP1, SLC38A2

Gene set: A549 TOZASERTIB 10UM 24H
